# FZD2 knockdown 96h A375

Organism: Homo sapiens
Source: Enrichr library L1000 Kinase and GPCR Perturbations
Set type: genes differentially expressed after knockdown, knockout, mutation or overexpression of the named gene
Resource: https://clue.io/

Up-regulated or higher (300):
ZFPL1, TBC1D15, SLC22A11, CTBS, IFNA16, NPFF, MAGOH2P, DLG5, CCL16, KLRC4, HYDIN, DISC1, LAMA2, CDK2AP2, VAMP4, RCHY1, PCDHGA8, CMKLR1, MEG3, RHOBTB1, ELP3, TRADD, PRDM10, UPK2, NPC1,
KLF12, NUP88, KHDRBS2, NDUFAF5, KNL1, TAS2R13, GATA3, ATOH1, S1PR1, CEBPA, COL9A2, SPATA6L, FOXP3, NPRL2, ZNF586, YIPF1, YBX3, GDNF, H2AX, SYNPO2L, ZNF611, EYA3, GDAP2, CYBC1, CD4,
OPRM1, CTAGE1, POLE2, KIR2DL3, WNT6, SIGLEC7, TRMT44, SATB1, TEX13A, INPP5K, RPL39L, TMEM120B, MLL4, LIMS3, ECSIT, ALPK1, AFF2, FSTL4, RFC1, OR6A2, GSTA4, IGSF9B, SNRPD2, ATP1A2, CCDC57,
RHEB, ATG10, PAPPA2, KRTAP4-7, GPX5, LSM1, INTS9, KLK15, RFPL3, TAF6L, SLC12A3, ENTREP2, CHRND, CASQ2, HTR7P1, TUBA1B, ALOX5, ZNF154, KRTAP2-4, NIPAL3, RNASE1, ZNF835, PAPOLG, MGAT1, CAT,
PPP1R16B, TSHB, PCDHGB5, YIPF6, ITGB1, CPAP, TMEM231, BTBD7, MAP2K2, SMG5, RAB28, ACTA2, C9orf40, SZT2, RBP4, GABRB3, AAK1, TPMT, PREX2, ABCC5, BAG5, TUBA3D, DHDDS, NPY6RP, VNN2,
GUCY2F, TAS2R14, NR2C1, PHF21A, KCNJ5, SPIN2A, JADE2, SLFN12, TRD, IFNA14, SLC5A4, H2AP, FZD6, AASS, ZNF221, OGA, PDCD4, GLRA1, H3C6, IFNW1, AVIL, GINS2, ABCC9, MYO5A, GARNL3,
ZNF75D, CDK1, KIAA1614, KANSL1L, POM121, GNL3LP1, CLPS, LONRF3, SARDH, HMGN5, SLC22A13, LOC100134713, NAV3, RGSL1, LUZP4, NR5A1, SCAPER, BTRC, KIAA0232, TAF6, ART1, MAU2, HMGN2, KIAA1661, ST3GAL6,
PRR11, H2AC15, SPRY4, KCNG1, PRDM1, PHYHIP, EIF3M, PCDHA2, TEFM, LRRC47, SCN11A, SP3P, HERC1, KCNH1, RRP9, EPS15L1, LAIR1, MLLT3, LMTK2, DYM, LAMTOR5, LAGE3, ST20, SLC12A6, PIK3R4,
SYT12, GNG7, PRND, IL18BP, SNTB2, UBL5, TMEM260, SYNE1, NSUN7, SSTR2, TMBIM1, KRT35, VEZT, ACSL6, ZNF287, BTN2A1, FOXJ2, SLC4A5, LCOR, SYT5, VPS4B, GRAP2, PCNX2, ASAP2, KCND1,
H4C6, RAB7A, DIP2C, LLPH, YY1, APOBEC2, CNOT4, MED6, FOXG1, CHRM3, MCCC2, DIRAS3, NME8, MED9, MSH3, PIGL, DIAPH3, OTULINL, SLC1A6, EDA, SIX6, GABRG2, TP73, RCBTB1, DAPK2,
CAND1, CA14, POLR3F, MAS1, IL36R, IFNA4, AKAP5, TES, EGFR, AP1S1, SV2C, CPQ, NOC3L, ZNF44, FGD2, POLR2C, SIN3B, ANO2, MRPS27, SAYSD1, ZSCAN12, CYP24A1, SYNGR2, PKNOX1, TCF20,
CKMT2, RORB, KISS1, SREK1IP1, TUBA3C, RABEPK, RAVER2, TREH, KIT, CBFA2T2, ESR1, ASF1A, PIAS2, LBX1, EFNA2, PDE12, SRGN, POPDC2, CCZ1, DBF4B, KCNMB2, QSER1, H3C12, IMP3, GABRA4

Down-regulated or lower (300):
SMG8 PRORP SLC30A5 H3-4 PPP1R12B OR2H1 DGCR11 VAC14 SRP54 CHAT KBTBD11 NOCT BSCL2 LINC01587 PHF20L1 PTPN11 SLC25A14 TIMM17A APOM NADK ANG RGR IL22 LOC100506469 METTL22
ISL1 NDUFB6 TMEM186 CSF3 GRHPR LRRC8E SLC22A1 DLG3 GSN-AS1 COQ8A LRRC14 GRIN2C NCAPD3 LOC100507009 ALOX12P2 NEUROD4 GOLGA1 TTC28 OVGP1 SLC2A9 RARG CCT8 ZNF335 CREBZF LPCAT4
SNAP25 DCTPP1 ALDH1B1 HYI KCNJ10 KLHDC4 NDUFS1 HROB NAB1 SOCS6 JUND ECEL1 IK APOL3 ERAP1 BCL2L13 KMT2D RBM15 IL2 ELF1 HOXC5 CAPN10 MPC1 U2SURP MYH4
DAP HDGF CYP4A11 SYNC KANK1 PCNA IKZF4 SP140L KRT3 KAT8 USP25 DOLPP1 TEX261 SCAF8 KIAA0513 NBL1 HEYL CHRNB4 C9 RUNX2 TRPM4 CDKN2A-AS1 DNAJC9 PPIL2 NANS
HP1BP3 SNRNP27 PPARGC1A PCYT1A CROCCP2 SLC20A1 PSMB2 PRAMEF12 PPP1R2 ZNF638 SREBF2 MAP3K6 MBTPS1 ULK4 NUDT13 NPC1L1 MBL2 NSD1 GPX3 NBEAL2 H4C5 GABRP SLC29A2 GPR12 SLC6A4
RCL1 CDC37L1 TKFC PCM1 MYCBP2 CRHR1 SCAF11 ARF3 PCDHA10 PEX10 ADNP2 PRKAR2A RMDN3 GCHFR TMEM140 PPP2CA CPT1A TP53BP1 BCL2L2 PPIA KIR3DX1 MTMR2 PRDM11 PIWIL2 DNAAF2
ZNF142 GIGYF2 ZNF384 RABIF DIABLO MAST4 PARD6B TM4SF4 UROD POLG2 MRPL49 URGCP SMAGP ATF4 MPL LANCL1 ASB13 NAA11 RNF130 SNX4 LOC100507619 PCSK7 ZC3H11A SRSF4 CRHR2
PRMT2IP PART1 MRC2 NIP7 C1QTNF1 TM9SF1 ACADS WRAP53 DDX47 SC5D CRABP2 MAGEA3 UBE2NL P3H3 OXT MEGF6 NELFB CPN1 VPS16 GPR75 NBN SETD2 WDR13 ETV7 PRX
DKKL1 ACR AMHR2 IL3 RSRC2 ELAVL4 NCKIPSD STAB2 TAF1 ZNF609 PIGZ PPIB ZBTB5 RPS21 PMPCA ADCK2 TGFBRAP1 CSPP1 HIVEP3 C10orf95 PNMA2 PLEKHM2 LRRC23 ZDHHC3 PSMC5
PISD SEH1L RECQL5 SEMA3C SHOX ITGA9 DUSP3 STX17 KIF3C ANTXR1 MRPL33 CDH7 SCLY RNFT2 GPX2 CYTH1 UCN EEF2KMT CAPN2 USP34 SLC35E2B MTREX OPTN TRAM1 SNAPC4
BCL2 MTG1 TBX21 UQCRB CIITA SIL1 ARFGAP2 LUC7L3 VRK1 NOS3 DNAH3 MSRB2 RNF17 ZNF544 UBC UCK2 MAX GFOD2 CACNB1 SSB DLX4 CPA4 KLKB1 CASP6 GABPA
PGPEP1 GRIN1 ANXA2P2 SYNGR1 H4C2 SLC17A7 MRPS2 BTBD18 HNRNPD TMEM94 NSA2 FOXD2 GPAA1 GABRR2 SCGB1D1 KRTAP5-9 OSBPL7 ZKSCAN3 CCK HYAL1 PRP4K SF3B1 TCP10L3 CSN1S1 UGGT1
